Organism: Homo sapiens
Source: Enrichr library Sciplex Drug Perturbation Signatures 2025
Set type: genes differentially expressed after treatment with a drug or compound
Resource: https://jaspar.elixir.no/

Up-regulated or higher (500):
BASP1 PPP3CB TPM1 PUM1 PCNX1 CCSER1 MYO9A ASPM APPBP2 ITGB5 MLXIP ASAP1 RPLP1 ZC3HAV1 KDM6A RBBP8 LPP PEAK1 TBC1D9B RPS2 ZNF609 TENT2 MFN2 JMJD1C ARHGDIA
BRF1 BMP7 THSD4 SMG6 KANSL1 ESRRA TGOLN2 LTBP1 BCL2 WWP1 B2M CNOT6 SLC25A2 RANBP2 NT5C2 SGCG GPRC5A PITPNC1 PDIA3 KIF21A LAMC1 ETFA MCMBP SMIM14 RPL37
DGKD EMC3 ARFGAP2 RSL24D1 IGF1R FBXL18 HM13 MYH9 CDK12 KMT2A TMEM150C ARSD GLI3 RPS18 RPS23 CADM1 DLG5 NCKAP1 H3-3B LDLR STX8 BUD23 IMMP2L TMEM87B EGR1
ACTN1 TENM3 RPS17 PHF21A ERP44 OAS3 FAM117B GNAI2 PTPRE IRS1 MYADM SP100 ARMC1 ATXN3 KPNA6 ERC1 COMMD1 TTC3 PGR SERPINA2 CAND1 CEP95 FGD4 SLCO3A1 PAN3
OSBPL10 FCHSD2 CASK CFDP1 LASP1 AREG LONRF2 OCIAD1 FZR1 RPS14 VSIG10 RBPMS RPS7 PTPRJ ARL15 IPO7 RBM47 MYO5C SMARCA4 EMSY FERMT2 NGLY1 POLR3A TOB1 SERINC5
VPS53 ZZEF1 MAP4 SLC20A2 TET3 YWHAE SPIRE1 DDB1 RPS9 SLC2A4RG WIPF1 SLF2 MCM9 RPS27 PABPC1 TMED10 FHIT RAB3D ZFP64 FBXO34 SCAI AKAP9 PBX1 MAST4 ZER1
ATXN1 FOSL2 SLC4A7 WAC IQGAP1 ARL6IP1 MPHOSPH8 RPL15 SBF2 GAB2 CCNL1 BAZ2B NR2F2 NOL11 ARID4B SMC6 INPP5A CYB5B HOMER1 TMEM164 SLC30A6 TJP1 TXNRD1 PAWR HNRNPUL1
CNNM2 RC3H2 DSPP LCOR WSB1 RAB3GAP1 TUG1 CMYA5 CHKA IGSF1 GLTP RAB10 SDK1 RXRA CERS6 OS9 FOS PRR11 MAPKAPK2 VCP ALG8 PICALM DICER1 SLC30A5 SH3BP4
PAPSS2 ITGB4 DGKH ARFGEF1 ARF4 IFITM3 VCL DYM ATP2A2 CELSR2 ECPAS CTPS2 SYDE2 SPTAN1 BAZ1B SCRN1 DAAM1 RPS4X NHS HDGFL3 SPINT1 STK38 HPCAL1 TBCE LARP1
ADAR DENND4A GOLGA4 LAGE3 SPINT2 NCKAP5 HIPK2 RABGAP1L LOC112694756 ENOSF1 EMC10 MAPK8 TRIM37 COPG2 PROC ARID2 CAMSAP2 AZIN1 FAF1 CAMK1D MBTD1 RABGAP1 EYA2 ACTN4 POLR2A
ROBO1 CBR4 ANKRD28 SPTBN1 PRKCE RPS8 SLC39A6 EZR SECISBP2L LGALS3BP SDC4 MLLT3 ERRFI1 NAV1 SYTL2 SH3BP5 MORC3 RYBP GRB2 COBLL1 MTSS1 SND1 ADCY9 GNAQ STRBP
TBC1D22A ATG10 ATP6V1D NLK RIGI ELOVL7 PRKCA USP53 ERBB3 APP S100A11 NELFCD PTPRF TBC1D16 SLC7A2 MYO5B PGRMC1 RHBDD1 SATB2 SPTSSB EZH2 FAM222B CNKSR3 PRKCSH ATF5
GCN1 SLC30A7 SLC7A1 EXT1 ATF7IP PDLIM5 TFF1 BPTF ETF1 TIAM1 ECE1 ATP6AP1 COG4 RPS5 TPM4 EGR3 GBE1 AP1G1 POM121 ARIH1 PCYOX1 AKAP13 TEAD1 WWC2 RBL1
HDGF NRAS NSMCE2 MARK3 EPHA4 MBNL1 PBRM1 SHISA9 CLIC4 PLXNA4 SAMD4A VGLL4 TNFRSF21 RALGAPA1 SYNE2 RPL12 CCDC47 COL4A5 SFTPA2 RPL28 PARP4 CAPNS1 IFI6 MON2 MLLT10
VMP1 HSPA4 CGN CLU STAT1 MGLL RCAN2 RHOD AAK1 GPATCH2 LMNA MIDEAS QARS1 PHYKPL CLTC MED13 ADNP COL12A1 SLC27A4 ARTN TSPAN12 LMCD1 LRBA AHNAK PLOD2
FAM168A NBEAL1 PCNT POU2F1 FAM133B DARS1 STAT3 ATAD5 REV3L MPP2 FOXP1 MACC1 DSTN MLEC CUTA PIGU DNAJC22 VPS72 CST3 DNAJC2 PTTG1IP PLEKHA7 PPP3CA WDR43 NPEPPS
LAMP2 ATP5MC2 DOCK4 PSD4 MEF2A ZNF592 PKP4 PTK2 RPL31 OGA UBE2I STK40 SHLD2 YWHAQ UBE2E1 BAZ1A RPS16 CPNE3 PSMC5 NEDD9 TAF1 ACTG1 RPS21 HEXA ZNF367
ZFYVE16 TMBIM6 UBXN4 FGF12 ATG7 NINL POTEF APBB2 CTNNB1 MBOAT1 GALNT15 PCED1B ZNF217 GOLGB1 SLC9A7 KDM3A CTDSPL2 DTNA MACF1 TCF25 YWHAZ INTS8 RPS19 IGFBP5 ANK3
UBE2H GLRA3 PMP22 HELZ2 AMMECR1 LRIF1 PLCB1 RPSA CUL3 SERINC3 THOC2 ELAPOR2 EIF2AK3 FOXM1 BIRC6 RCOR1 CCDC170 MAP3K14 NEBL PMPCA UBR5 IMMT PTPRA APOD CACNG4
SENP5 BMPR2 MPG STT3B GPATCH2L SH3D19 RPS6KB1 SPATS2L ARHGAP12 YME1L1 RPS24 N4BP3 NCOA3 FREM2 RPS3 STK24 PATJ STARD13 LAMA5 ZCCHC7 DHCR7 COP1 EHBP1 TUFT1 ENTREP1

Down-regulated or lower (500):
UBE2Z XBP1 SCML2 S100A14 EEF1A2 EMCN PPM1G TTC39A PRKAR2A ZNF121 GATA3 MYO6 DYNC1LI2 GAPVD1 BFAR BMAL2 NDEL1 DST TET1 PSMD12 BCAS4 ESYT2 ZDHHC12 SRRM1 DHRS7B
ZNF106 MEPCE EPHA6 CENPE CNOT2 SHPRH PI4KA MAP4K5 DCAF7 TASOR VPS26C LTN1 AIFM1 MCCC2 SSH2 PPM1E MYBL1 NUP88 VDAC2 SLC38A2 ANKRD17 USP54 UBA52 AGO3 HSPH1
SNRNP40 TUFM RTF2 EIF5B CACUL1 MFAP1 RPRD2 PAICS MYO16 RPS6 USP37 NUP43 CDK5RAP2 RIOK3 SFSWAP TCF12 TRIM25 ARPC5L RBMS1 BCAS3 FUT9 GATAD2B TRAP1 ANKFY1 SERP1
ELOVL1 KTN1 GNA12 EEF2 CDK19 CRADD ADAM15 CARM1 ZNF33A GSE1 ABCA12 ZC3H18 FRAS1 RPL7 UBR3 SMAP1 SMG7 EEIG1 LPCAT1 MBNL3 LMNB1 ELOF1 EIF4G1 PUM2 FKBP3
RELL1 RPS15 SRGAP1 EEA1 PRRC2A RNF38 PNN ENTPD5 THRB DNAJC1 HELLS TBC1D5 ADAMTS19 N4BP2L2 FLNB ASH1L FRA10AC1 DNA2 GALK2 CHD1L PPIB PTBP3 KRT18 YES1 HSPB1
GNAS NME1 MYBL2 URI1 MMADHC IDH2 NSD2 BRWD1 USP47 TRIM44 PPP4R2 IST1 MRPS25 CNBP SFXN2 TASP1 CHSY1 SLC16A6 RALGPS2 SCUBE2 TFAP2C EIF4G3 RNF41 EVL SUPV3L1
ABCC5 TTC7A ANKRD11 INO80 ARRB1 RPS29 MBTPS1 RBM39 KIF14 ABCB9 DNAJA3 LRP1B TRAM1 RBM33 SNX24 ZNHIT1 TPT1 GTPBP4 EXOC4 FBXW4 ADCY1 CITED4 TANC2 AKAP10 ATP2B1
TAF2 NELFB GRHL2 EEF1D SMIM44 TSEN54 TP53 NBPF15 JARID2 CERCAM MDGA2 NIN MAP3K2 CDCA8 ADAT1 CSE1L FOXK1 ALCAM SHROOM3 HDAC8 PSMA1 FOXK2 PRDX5 SARS2 DCDC2
ZC3H13 SRSF4 KPNB1 RBBP5 SPECC1 EIPR1 RTN4RL1 NRP1 SAE1 PRLR GAPDH MAN1A2 CUL2 HUWE1 AGO2 TMPRSS4 VAV3 EIF3B LSM3 ZMYND11 UBAP2 IGFBP4 SNX1 TANC1 RPL13A
DNASE2 SRPK2 EIF3I RAD51C AKR7A2 PPP4R3A ANKS1B TPK1 SLC35D1 RFX1 RNF19A TANK MACROD2 PCGF6 KIF16B FKBP4 TMEM87A ARHGAP24 UCP2 ELL2 PPFIA1 ENO1 PRDM2 MGMT ATP8B1
ARID4A ESR1 CPSF3 PIK3R1 GREB1 UBTF HDHD3 POLR1D MROH1 SEPTIN9 DNAJC5 IQCE MAN2C1 ERBB4 EPRS1 PTPN14 GLG1 TESK2 WDR47 ZMYND8 PDSS2 NDUFS8 TBX2 IRF2BPL KRT8
NAA35 PRIM2 NDUFAB1 RAD51B MTCH2 PIK3CB SOS1 ERH NAALADL2 BAG3 PRELID1 SH3BGRL OPA3 CTNNA3 DNAJB1 ANO10 NF1 EPC2 SULF2 ZFR KYNU TUBB SSR4 NOP58 GSK3B
MACO1 SAR1A NUP98 COX6C KIF4A TENT4A RANBP10 CALCR ABHD12 AHCYL1 BRAF TASOR2 CDK4 PEBP1 NRBP1 CCT2 PDE4DIP ATP11B ULK4 CBL RHOBTB3 USP8 FOXO3 GPATCH8 RPL32
AFAP1 PIK3C2A ERBB2 E2F6 HYOU1 SMC4 PMEPA1 UXT NELL2 PPP1R13B SAFB UPF2 HNRNPU VPS41 DDX27 GTF2H3 HADHA HAUS6 BDP1 NDUFA13 FXYD3 CELSR1 MRM2 CA12 DNAAF9
RPL35 PSMA5 AGFG1 CMSS1 SUCLG2 AP1B1 SFMBT2 GLYR1 RRBP1 QPRT PANK2 SEC11A TNPO3 TAF3 NHERF1 NIPBL SRSF2 ARMC9 ATXN7 SMURF1 HEATR1 GGA2 KANSL3 CD81 FER
HACD2 CNOT4 TMEM64 FDPS EIF2S1 SF3B3 GABPB2 SYNGR2 BCAP31 SLMAP ANAPC16 POGK CLASP1 PKM BTBD2 SYCP2 TOPBP1 LRIG1 NUCKS1 PPDPF CEP128 CAPZA1 RPL3 H2AC6 PHTF1
TOM1L2 PREX1 PTMA EPB41L4A BRD4 SMARCD2 TLN2 IBTK EXOC1 DCPH1 INVS EIF4ENIF1 PCF11 PLXDC2 LIN9 CCND1 SMYD3 PRMT9 PRXL2A WWOX VOPP1 CA8 TXN2 TTLL10 PHIP
MFSD8 UBE2J2 ACACA MAML3 ZFHX3 MAPK1 HELZ NRCAM DCTN4 SIN3A SPATS2 TMPO PARD6B KDM2A USP32 HDLBP MAGI3 SLC9A1 BRIP1 PBX3 RGS17 ATAD2 BRCA1 ZNF335 SMG5
ANKRD13C CCNI COX4I1 CTTNBP2NL CRK NSD1 FBXL17 UBR1 TRIO ZDHHC20 NFAT5 ATE1 MAP3K1 TTL STMN1 KRT19 SET TRIOBP TUBA1B ATP6V1E1 NRIP1 TNPO2 YIPF2 DIP2C FRYL
DIP2B RRP36 GFOD1 ZNFX1 EML3 CTSD PTPRG UBE3C HIPK1 NPM1 TIMELESS CENPP ISOC1 GFRA1 RNF111 AP2M1 UBC ATG2B JAK2 TBCA SCD SLC39A11 MYB ELOVL2 ST8SIA6

Set: MCF7 CLEVUDINE 10NM 24H
